ZNF680
Homo sapiens, CM4AI KOLF21J CRISPRi Gene Perturbation Atlas, Harmonizome

Up-regulated genes (249):
ABCB11, ACKR2, ACSM2A, ADAMTS18, ADGRE1, ADRA2A, ADTRP, AGTR1, AKAIN1, AKR1C4, ALCAM, ALDH3B1, ANKRD34A, ANKRD53, ANKRD60, ANOS1, AQP4, AQP6, ARHGAP15, ARSH, BSND, C11orf96, C6orf120, C8orf48, C9orf72,
CABP7, CAMKK1, CAMLG, CCL5, CCND3, CCR8, CD28, CEBPD, CENPN, CFAP107, CFAP47, CHMP2A, CHRNA4, CHRNA6, CHRNB4, CIMAP1A, CIMIP2B, CIROP, CLDN34, CLEC18B, CLEC4D, CLMN, COL19A1, CSAG2, CSF2RB,
CSNK2A3, CST11, CSTPP1, CT55, CTAGE9, CUL1, CXCR2, CYS1, DCAF12L2, DCAKD, DLX2, DRC2, DUOX2, DUSP10, EBF2, ECEL1, EDN2, EFCAB9, EVPL, FABP12, FFAR4, FGF7, FGR, FRRS1L, GATA4,
GBX2, GCSH, GFRAL, GFY, GGNBP2, GLT6D1, GNG5B, GOLGA6B, GOLGA8R, GPR22, GPR55, GRP, GRWD1, GYG2, H1-5, H2BW2, H4C12, H4C4, HCRT, HCST, HEBP1, HES2, HES7, HNRNPA2B1, ICAM5,
IFNAR2, IGFL4, IGSF22, IL1A, IL1R1, IRX4, ITCH, ITK, JADE1, JPT2, KAT2B, KIAA1586, KLHL41, KLK2, KLK3, KMO, LANCL3, LAYN, LGALS4, LMNTD1, LOC124900192, LOX, LPP, LRRN4, LSM14A,
LY6H, LY86, LYPD5, LYSMD2, MAEL, MAPK15, MFRP, MIEN1, MLYCD, MMP12, MOG, MSANTD1, MYH13, MYO1G, NANOS2, NCKAP1L, NFATC2IP, NNMT, NPFF, NR0B1, NRARP, NUPR1, NUTM2A, NXNL1, ODF1,
OR10A2, OR14A16, OR1C1, OR2A5, OR52P1, PCDHA3, PCDHGA7, PDCL, PDRG1, PDYN, PGA5, PGM3, PHYH, PIGZ, PLAAT5, POTEI, PPIAL4G, PPP1R3G, PPP3CC, PRR15L, PRSS36, PSG3, PTCRA, R3HDML, RAB3IL1,
RAD51B, RELL2, RIMBP2, RNF227, ROPN1, RRP36, RSPH4A, SAMD5, SCN10A, SFTPB, SH3TC1, SLC22A25, SLC26A4, SLC2A1, SLC35G2, SLC41A1, SLC4A10, SLC9C2, SLITRK1, SLITRK6, SMCO1, SMIM23, SMPD1, SMYD1, SNX1,
SNX33, SORBS2, SPATA31C1, SPATA31H1, SPDYE6, SPEM2, SPINK14, SPINK6, SPTLC1, STOM, STRC, TBC1D3I, TCIM, TDRD6, TDRD9, TEX19, TGFB2, TMEM129, TMEM179, TMEM215, TMEM40, TMPRSS12, TNFSF10, TPPP2, TRIM29,
TRIM77, TRPC4, TTLL2, TTR, TXNDC8, UGT1A8, VCAN, VWA3A, WDR87, WDTC1, WFDC9, WT1, ZBTB42, ZC3H11C, ZMYM4, ZNF138, ZNF467, ZNF471, ZNF575, ZNF648, ZNF682, ZNF705D, ZNF717, ZNF831
